# SELENOM

Organism: Homo sapiens
Source: Enrichr library LINCS L1000 CRISPR KO Consensus Sigs
Set type: genes differentially expressed after knockdown, knockout, mutation or overexpression of the named gene
Resource: https://maayanlab.cloud/sigcom-lincs/#/Download

Up-regulated or higher (248):
NNT APMAP HNMT GKN1 POLG2 EIF4G1 SREBF1 MAOA SCRIB CXCL9 RTN1 RHOA LIPF PON3 IGFBP1 ALDH3A2 S100A2 MAGEA3 RAB38 HP UGT2B17 PLAC8 BCLAF1 CP SLC6A15
FRY CD93 COL4A5 CD40 F13A1 HS3ST1 MECOM PSCA EIF4H TGM2 GSTA1 RERE CFHR4 BCHE USP9Y OGFOD3 CHD4 ZBTB35 ATAD2 ELOVL5 ACTB FCGBP RNF130 TAF9B FBXO5
CALD1 AP1S2 ADIPOR2 APEX1 NAA15 LIMCH1 PTBP1 IDO1 MAP3K7CL BAD NCKIPSD EHF AKR7A2 GAPDH ADAMTSL3 SLC23A2 HDHD5 LRIG1 AR TMEM230 DEPDC1 MAGEA6 PTGER3 DPYD GTF2I
PGC DDX3Y TFPI NCAPG2 EDRF1 RXRA SLC3A1 SI SLC30A10 FAM120A L1CAM PLOD2 TM9SF3 LRP5 FOXM1 UGT2B4 CD14 P2RY14 FCER1A SOX17 NMU HHEX GC LAPTM4B ALDH1A1
USP13 FMO3 MBL2 CDC42BPB NSD2 SLIT2 PAPOLA ASPM CBX6 AXL GPR88 CD163 CNR1 PPOX ASPH KDM5D DHTKD1 DNAJA3 YBX3 ACSL4 GTSE1 KRT7 TMCO6 COQ2 FAM13A
PDE10A ELP1 EIF1AY KCNN2 FGL2 AKR1B10 TSEN2 RFC2 CXADR HIPK3 E2F8 HMGN5 C3 TIMELESS CADM4 TLN1 GANAB FASN HABP2 SRSF1 CHEK2 NVL PRAME PDCD6 PRKCD
PHB2 DEGS1 PTK2 ALDH6A1 NAGA ARNT2 COPA KYNU MAN2A1 KIF14 CD1E COL4A6 MTA1 OSMR STON1 GNAS PTP4A3 LAMA4 GPR37 CERK ADAMDEC1 ZSCAN31 CLEC2B ARHGAP11A IL18
ADH1C UBE2S TOX3 PCBP2 MAGEA12 C1RL ANP32A PON1 SNCA TMOD3 DEPP1 PSRC1 CYFIP1 KANK2 GPD1L PIR HLTF MNS1 CFHR5 F13B TLR4 MRPS16 TMX1 TDO2 PITX1
MBP TRMT112 TMEM255A IPO9 PROCR PUF60 CD1D CHST1 ICE2 CFH BNIP2 PMP22 PLPPR1 PBX1 RPS4Y1 CCNA2 MMRN1 GCLC ADORA2B SERBP1 SHTN1 SMARCA1 GASK1B VSIG4 SEMA3C
CCT5 CCR2 ANXA10 SAC3D1 CRKL ERBB3 EPB41L3 CPS1 P4HB BRD2 FOXA1 LGALS4 FLOT1 FZD5 SHROOM2 HOXB6 PLAT BTBD3 GRB14 ATP6V0E2 KIF20A ENPP2 PTGER4

Down-regulated or lower (245):
ABAT, ACAA2, ACP5, ACTA2, ADD3, ADIRF, AK1, ALDH7A1, ALOX15B, ALOX5, ANK2, ANXA1, AOC1, AREG, ARMCX1, ASS1, ATF3, ATP8B1, BAMBI, BBOX1, BCL2L1, BGN, BHLHE41, BIN1, CA12,
CADM1, CALB1, CCN1, CCN2, CD3D, CD9, CDKN1A, CEACAM5, CEACAM6, CEMIP, CHAC1, CLDN3, CLIC5, COBL, COL14A1, COL2A1, COL6A1, COL6A3, COX7A1, CRABP1, CRYAB, CRYBG1, CTSD, CXCL12, CXCL14,
CXCL2, CXCL8, CYBA, DACH1, DAXX, DDIT3, DDX60, DHRS2, DKK3, DLC1, DLK1, DPEP1, DSG3, EBNA1BP2, ECM1, ELN, ELOVL1, FABP5, FAR2, FGF13, FGFBP1, FRZB, FSCN1, G0S2, GALNT1,
GDF15, GEM, GLOD4, GOLT1B, GPM6B, GPX2, GPX7, GRN, HERC5, HERC6, HMOX1, HOPX, HSPA1A, HTRA1, ICAM2, ID4, IFI27, IFI30, IFI35, IFI44, IFI44L, IFI6, IFIH1, IFIT1, IFIT2,
IFIT3, IFIT5, IFITM1, IFITM2, IGFBP4, IKBKE, IL17RB, IL2RG, IL32, INHBA, IRF7, IRF9, ISG15, ISG20, JAG1, KAZN, KCNJ16, KLF10, KLF2, KLK10, KRT14, KRT15, KRT23, KRT5, LAMC2,
LCN2, LEF1, LGALS3, LRRN3, LSM5, MAP1LC3B, MAP4K4, MCOLN1, MGLL, MMP9, MT1E, MT1F, MT1G, MT1H, MT1HL1, MT1X, MX1, MX2, MXRA7, NEBL, NGRN, NMI, NMNAT2, NMRK1, NTRK2,
OAS1, OAS2, OAS3, OASL, OPTN, PARP12, PCM1, PCOLCE, PDZK1IP1, PELI1, PGBD5, PHLDA1, PI3, PKP1, PLIN2, PLK2, PLSCR1, PROM1, PRRX2, PRSS3, PSMB10, PTN, PTPRN2, PTX3, QPRT,
RASGRP1, RASL11B, RBP1, RBP4, RCAN1, RELB, RGS2, RGS4, RHOB, RND3, RPS27L, RRAGC, RRAGD, RSAD2, S100A10, S100A11, S100A9, S100P, SAMD9, SAT1, SC5D, SCGB2A2, SERPINA1, SH3BGR, SIRT3,
SLC30A1, SMAD3, SORBS3, SOX9, SP100, SP110, SPRR1A, SPRR1B, SPRR2B, SRGN, STC2, STK10, SYT1, TAGLN, TAOK1, TARP, TBX3, TCF7, TCN1, TGIF1, THBS2, THBS4, TM4SF1, TMEM140, TNIP1,
TRIM22, TRIM29, TSPAN1, TTC39A, TUBB2A, TUBB2B, UBE2L6, UGCG, UPP1, VAT1, VAV3, WIPI1, XAF1, XBP1, YPEL5, ZBTB20, ZFP36L2, ZNF160, ZNF430, ZNF611
